Gene set: LJP005 MCF10A 3H-buparlisib-10
Species: Homo sapiens
Database: Enrichr library LINCS L1000 Chem Pert
Set type: genes differentially expressed after treatment with a drug or compound
Resource: https://clue.io/

Up-regulated or higher (71):
- ACKR3 (atypical chemokine receptor 3)
- ADGRG6 (adhesion G protein-coupled receptor G6)
- AKAP13 (A-kinase anchoring protein 13)
- ARID4B (AT-rich interaction domain 4B)
- ARID5B (AT-rich interaction domain 5B)
- BCL6 (BCL6 transcription repressor)
- BTG1 (BTG anti-proliferation factor 1)
- C3 (complement C3)
- CARHSP1 (calcium regulated heat stable protein 1)
- CAV1 (caveolin 1)
- CBLB (Cbl proto-oncogene B)
- CCNG2 (cyclin G2)
- CDKN1B (cyclin dependent kinase inhibitor 1B)
- CELF2 (CUGBP Elav-like family member 2)
- CITED2 (Cbp/p300 interacting transactivator with ED-rich tail 2)
- CLU (clusterin)
- CYP4B1 (cytochrome P450 family 4 subfamily B member 1)
- DCAF6 (DDB1 and CUL4 associated factor 6)
- DEPP1 (DEPP autophagy regulator 1)
- EGFR (epidermal growth factor receptor)
- ERBB3 (erb-b2 receptor tyrosine kinase 3)
- EZR (ezrin)
- FAM13A (family with sequence similarity 13 member A)
- FGFR2 (fibroblast growth factor receptor 2)
- FOXN3 (forkhead box N3)
- FOXO1 (forkhead box O1)
- FOXO4 (forkhead box O4)
- GATA3 (GATA binding protein 3)
- GCLC (glutamate-cysteine ligase catalytic subunit)
- GDF15 (growth differentiation factor 15)
- GULP1 (GULP PTB domain containing engulfment adaptor 1)
- HBP1 (HMG-box transcription factor 1)
- HECA (HECA ribonucleoprotein granule regulator)
- HLA-DQA1 (major histocompatibility complex, class II, DQ alpha 1)
- HOOK2 (hook microtubule tethering protein 2)
- HSPA2 (heat shock protein family A (Hsp70) member 2)
- IL6ST (interleukin 6 cytokine family signal transducer)
- IRS2 (insulin receptor substrate 2)
- KCNK1 (potassium two pore domain channel subfamily K member 1)
- KLHDC2 (kelch domain containing 2)
- LAMP1 (lysosome associated membrane protein 1)
- LAPTM4B (lysosomal protein transmembrane 4 beta)
- MAN1A1 (mannosidase alpha class 1A member 1)
- MBNL2 (muscleblind like splicing regulator 2)
- MICALL1 (MICAL like 1)
- NFIL3 (nuclear factor, interleukin 3 regulated)
- NR3C1 (nuclear receptor subfamily 3 group C member 1)
- PAPSS2 (3'-phosphoadenosine 5'-phosphosulfate synthase 2)
- PBXIP1 (PBX homeobox interacting protein 1)
- PHACTR2 (phosphatase and actin regulator 2)
- PIK3IP1 (phosphoinositide-3-kinase interacting protein 1)
- PROM1 (prominin 1)
- PRR15L (proline rich 15 like)
- PTK2 (protein tyrosine kinase 2)
- RARRES1 (retinoic acid receptor responder 1)
- RB1CC1 (RB1 inducible coiled-coil 1)
- RBPMS (RNA binding protein, mRNA processing factor)
- RGS2 (regulator of G protein signaling 2)
- SCNN1A (sodium channel epithelial 1 subunit alpha)
- SKAP2 (src kinase associated phosphoprotein 2)
- SOX4 (SRY-box transcription factor 4)
- SPTBN1 (spectrin beta, non-erythrocytic 1)
- SYBU (syntabulin)
- SYNE2 (spectrin repeat containing nuclear envelope protein 2)
- TFPI (tissue factor pathway inhibitor)
- TLE1 (TLE family member 1, transcriptional corepressor)
- TNFSF10 (TNF superfamily member 10)
- TNS3 (tensin 3)
- TSC22D3 (TSC22 domain family member 3)
- TUBA1A (tubulin alpha 1a)
- VAV3 (vav guanine nucleotide exchange factor 3)

Down-regulated or lower (59):
ACTA2, AFG2B, BCL2A1, BHLHE40, BHLHE41, CCND1, CDC25A, COL1A1, COL3A1, COL6A3, CTSZ, CXCL8, DUSP2, DUSP4, DUSP6, EGR1, EGR3, ELANE, EREG, FOSL1, G0S2, G3BP1, HAS2, HBEGF, HES1,
HMGA2, HSPA1A, IER2, IER3, IL1B, KRT14, KRT19, KRT6B, LIF, LPXN, MARCKS, MAT2A, MLLT11, MYC, NAV3, NDN, PBX3, PHLDA1, PHLDA2, PLAUR, PNP, POLE2, PRSS3, PTX3, RPS11,
SCGB2A2, SERPINE1, SFN, SFRP4, SNAI2, SPRR1A, SPRR3, SRSF7, TFF3
